Organism: Mus musculus (genes given as human orthologs)
Source: Harmonizome dataset RummaGEO Gene Perturbation Signatures
Set type: gene perturbation
Association: gene-gene perturbation associations by differential expression of genes across RNA-seq samples from NCBI GEO
Measurement: gene expression by RNA-seq

Increased expression (818):
PPIF, USP10, KCTD17, RAP1GAP, ABCD3, KIF21A, ATG7, C18orf54, LITAF, SLC25A46, DUS3L, ARF4, HSPD1, ALAS1, LIPG, PSMD2, PHAF1, CRYZ, GOLIM4, UNG, TAOK2, DDC, WDR73, TRPV4, FZD4,
VMP1, ALDH1B1, TMEM135, ENPEP, PSMD4, MAN2A1, SRXN1, MRPL45, PSMC2, HPS4, NNT, UBXN4, MPC1, KRCC1, NDUFV1, SLC35F2, SCYL2, SUCLA2, NUPR1, MAN2C1, PGAM1, NCEH1, ATP6V1B2, USP5, CRAT,
ECI1, IDE, ZBTB43, ABHD6, PEX3, MMP12, CHCHD3, PMPCB, LRRC59, CD63, TBC1D24, MRPL16, KDSR, MAPK9, PEX11A, ATP6V1H, SETD5, PGAP6, TOMM5, IBA57, ABHD11, DTX3L, TUBGCP2, PDK2, FASTKD4,
BEX2, TMEM143, C6orf136, ANXA5, TMEM140, FTCD, IMMT, COG4, RAB9A, TOR1A, GPR137B, HS1BP3, SCPEP1, PSMB7, VCP, MAPRE3, TIMM21, INTS1, MTTP, MKRN2OS, KRT8, MOCOS, TBCK, CDK18, THSD1,
FA2H, COPB1, TIMM50, LURAP1L, PSMD11, PARD3, GAPDH, ACP5, AQP3, APOC3, COLGALT1, ARHGAP10, CIDEC, ACOT8, MTOR, HSDL2, GCDH, SLC25A34, WDR46, EIF2D, HTATIP2, TXNL1, HADHA, EIF2AK3, PEX19,
ACTN4, ECH1, ANKRD33B, GPNMB, DTNBP1, BAAT, LYPLA1, LRIF1, MTG1, EPHX1, UBE3C, RNF19A, USP24, AOX1, SLC25A3, UXT, CALD1, ARSG, ADRA1D, HYCC1, ZPR1, CLYBL, SLC25A10, MRPS18B, PDE9A,
DENND2B, EEFSEC, OLFM2, DDB1, ENC1, TACO1, DENND1A, ATP5F1A, PSMD12, APOA5, ACADVL, RAB7A, GPT2, CLN6, WDR7, PGM3, LIMS2, L2HGDH, EIF2S1, NDUFS7, LYSMD3, S100A10, TOR3A, RAB1A, WASHC2C,
MRPS18A, LIAS, ANXA7, NUBP1, SMOC1, COX15, DNAJC13, HPRT1, MIGA2, CLK1, YTHDC2, MTO1, DNA2, CDH26, ACSF2, GGT1, FLCN, FLAD1, LAMB3, KMO, TPI1, PSMD3, APOA4, DNAJB9, SLC19A1,
C1QBP, NRG4, SCYL1, VPS13C, SEL1L3, CPT2, FAM13A, ATP13A3, AMN, LPIN2, PHF3, MECR, VEGFB, VPS29, VPS13D, ZWINT, PHB2, TSPAN31, SPTAN1, ITFG1, KHDRBS3, MRPS5, CASP6, ADSL, HCN2,
BRIP1, TEX2, LIN28B, BEX4, DMXL2, DECR1, SUDS3, SACK1B, SAMD8, TMEM120A, CDK4, REXO1, NCKAP1, CTSL, SOAT1, ACOT13, PIK3C2A, SLC25A13, FASTKD2, CPEB2, L3HYPDH, DUSP3, FXN, TMEM259, REPS1,
GRPEL1, NEK6, MRPL15, DLD, CRIP2, LGALS4, ANKRD49, AGAP2, GABARAPL1, TARS2, CMTM4, SMCP, SHTN1, LONP2, FITM2, USP20, KIRREL1, PPP4R1, BRI3BP, GUCY2C, UBQLN1, ACOX1, BBS7, MFN1, PPCS,
FNIP1, GFM2, PLIN3, PTCD3, IP6K2, MIF, PCYT2, CHCHD10, ABLIM3, SHMT2, SLC5A6, MIPEP, PRDM10, TMED5, TPP1, GABBR2, NSUN2, PCBP4, DHODH, DNAJC15, KIAA1549, SLC6A8, PLIN2, USP4, THNSL2,
FBXW5, FOCAD, CC2D1B, NAT10, BAG4, SLC25A12, HMGCL, SUPV3L1, PLPP2, QTMAN, ATP6V0B, NOL8, BAIAP2L1, ME1, MMADHC, AFG3L2, NDUFAB1, HOOK2, FOXA1, GPX4, NRDE2, RPAP1, CCT3, RPUSD3, MTMR1,
PAQR3, COQ3, SERINC2, VPS35, CHUK, WDTC1, FTH1, GPR39, C1orf50, SORBS1, CLTC, RENBP, ECSIT, UPP2, UBR3, HSD17B13, PDHB, SEC24D, APRT, GHITM, LIMK1, SIAE, OPA1, NT5E, NR3C2,
NADSYN1, ZNF655, TGM2, DGKH, C11orf86, COX7B, PLBD2, MICU1, MYO1D, VPS26A, SOX18, COQ9, TLR5, OMA1, STRBP, C6orf89, SBK1, MGARP, SULF2, ANKIB1, ACSL5, DNAJA3, FASTK, CD36, ZFAND5,
NUDT4, ASB13, FOXRED1, TMEM70, PPP5C, SYNE4, COX7A2, TMEM171, MLYCD, PIGQ, MROH1, MCRIP2, CNDP2, MDH2, MCOLN1, IMPACT, RHOU, CYCS, UGDH, RTN4IP1, ATL2, TXNRD1, PSMC6, SLC7A2, GPRC5B,
EDA, ZFYVE26, JAZF1, AGTPBP1, UAP1L1, RAPGEF4, GNL3, SUPT5H, CTSA, BNIP3, PRUNE1, FADS2, GSR, PFKL, HAUS8, NABP1, UBN1, SLC25A4, PSMC4, COX5A, F2RL1, ACKR2, MDFIC2, CBR3, PHYKPL,
CD9, ADRA2A, TEN1, OSBPL1A, GRSF1, GET3, NQO1, TMPRSS2, ETFBKMT, DDHD2, MCCC2, ANGPTL4, POMT1, NIT1, SLCO2B1, PIR, PC, ATP5PB, SLC4A4, DYNC1H1, PGM1, PNO1, SMPD1, IKBKG, MYO15B,
PSMD9, CYP8B1, NUDT14, ZMYND10, NLN, ERC1, KHSRP, THOC5, SMPD2, RSAD1, DEPP1, ATP5F1C, TTC39A, RHBDD2, RPS6KL1, ATP5F1B, ALDOA, PHB1, OBSCN, RAB5IF, CADM1, FAM185A, GNS, PPARGC1A, TIMM44,
SLC25A20, PPP2R2D, PFAS, ACACB, PSMA1, NLRP12, GFM1, RASSF1, IPO5, PTPN23, MRPS35, GRPEL2, MRPL17, DDX28, SLC25A26, WSB2, HIBCH, GIPC2, BSG, POLG, SLC22A5, DLAT, MFN2, SEC23A, MAP7,
RETSAT, STEAP2, ALDH9A1, SUCLG1, ETFDH, NAA25, TMEM243, POLDIP2, TIMM8B, CLSTN3, RAD23B, MMD, COASY, ATG2B, TNPO2, NSUN4, PNPLA8, TACC2, P2RY14, SEC16A, DNAJB12, ACAA1, EPS8L2, SAMM50, SKIC3,
AP4M1, BAP1, GSPT1, HDC, GATAD2A, OLIG1, CYREN, ACAD11, EHHADH, AIFM1, NUDT12, GLT1D1, BRAP, NR1D1, PPM1A, RSKR, GPAT3, ACSF3, ASCC2, LONP1, FEV, APOC2, PPARGC1B, UTP20, OAT,
B3GNT2, PAFAH2, COQ6, LTBR, TBC1D8, VAC14, TNS2, HSPE1, MOGAT2, RAB30, RIPPLY1, ZSWIM5, OLFM3, TIMP1, FLNB, SDSL, NDUFB2, HSPA9, DESI2, TRAPPC8, RRAGD, CLMN, NDUFS1, RHOC, PLEKHG4,
BCKDHB, ALS2CL, ARSA, HSPB8, IGF2R, EP400, FAM162A, DEF8, TOR1B, TTPA, KCTD15, ABCB8, BLTP3B, CRYM, NEURL1, AEN, DMAC2, MTCH2, REP15, TFAP4, TMEM106B, CCDC120, DST, SLC25A5, MRPL12,
AIFM2, LACTB2, DELE1, IGSF11, TMEM82, PPP1R10, ADIPOR2, BHMT2, MLLT11, MRPL37, CCNG2, SLC18A1, XKR9, PSMD14, POLD1, FH, OGDH, LARGE1, TLCD5, PACSIN2, SLC9A6, PCTP, ENPP1, DNMBP, SDHB,
IDH2, PCSK5, ZNF672, MED1, AADAT, FAM131C, GGA2, SPG7, DDX56, IPO4, KTN1, PDP2, SAR1B, PGLYRP2, ACO2, AQP4, OXSM, TRIO, PSMA6, HSD17B4, MYBBP1A, PDHX, URB2, C8orf76, DLST,
ATP5MK, COQ5, MRPL54, SLC25A42, ATP6V1E1, ENTPD5, PGK1, ARHGEF12, AASS, COMT, IBTK, PSMD6, UQCC1, SRD5A3, TRUB2, VWA8, CLMB, FTL, ACSM3, IDH3G, FDXR, IRGQ, ACSS2, IQGAP3, ACAD9,
ATP6V0D1, CTSZ, ADAM11, MTMR7, C5orf34, ALDH5A1, PLD6, HAPSTR1, TIMM10, MRPL38, CRELD1, TMT1B, STARD7, TCEAL8, ACSS1, P2RX4, KIF16B, DCLRE1C, ACBD5, TBC1D30, DDX1, KLHDC3, MOB1B, REEP6, SIRT2,
GSTO1, ACADM, PDPR, HIF1A, SQSTM1, ALPL, CLIP2, BBX, CPT1A, NUP62CL, GAL3ST1, FEZ2, GNA12, FAF1, TDRD7, ATRN, COMTD1, RPS27A, TRMT9B, HCAR2, AGA, MTMR9, UBE2V2, CHKB, BMPER,
FUOM, YARS2, UQCRC2, GAA, CLINT1, GLDC, TBC1D5, CREG1, SOD2, MAPK6, ATP5MC3, IDH3B, CMBL, BAIAP2L2, RPTOR, PSMD1, CNTNAP1, GLYR1, RAB11FIP4, GAN, CYC1, AP1B1, VWF, LAP3, ARFGEF2,
TRIB3, GLRX, STAP1, PSMD8, ELOVL7, TGIF1, PCYT1A, UQCRFS1, MN1, PITRM1, DIDO1, DPP7, NET1, SYNPO, FBXW8, GKAP1, MDH1, M6PR, PISD, CLCN7, MEF2D, NHLRC3, PPFIBP1, CTSO, ABHD17C,
GPAM, FABP1, NR1D2, UBE4B, CLDN2, CLN5, SLC25A11, PEX6, NNMT, URM1, GAK, CGREF1, DNAJC11, DECR2, TMEM62, NMNAT1, TNFRSF12A, FABP2, SACK1A, SLC35F5, ATP5MC1, UQCRC1, NADK, CRY2, ATG12,
TMEM267, DDT, MTNR1A, PDK4, CPT1B, FBXO44, SLC16A7, ABAT, HSF4, TTLL2, ADSS2, GDE1, CLUH, PNPLA2, TOR2A, EPHX2, ELOVL2, CBR1

Decreased expression (624):
CD164L2, ARL4C, PLXNB1, IL18, GFOD1, KBTBD7, NAALAD2, CRYBB3, KHK, STOML1, MROH2A, MST1R, ERRFI1, GATD1, HNRNPUL2, SLC22A7, SEPTIN6, NR4A1, TOB1, SLC22A3, GREB1, CACHD1, BHLHE40, CNPY2, RAB38,
TENT5A, SLC25A29, GCHFR, FAABTP, CTDSPL, SOX10, INHBC, ECM1, FABP5, SVIL, DNAJC12, DERL2, AFM, POC1B, HNF4G, HSD17B2, BLOC1S4, FKBP5, PNLIPRP1, LECT2, POMK, MYOF, ALDH1L1, TNC, S1PR1,
SLC25A22, VCAM1, BMP5, ID3, WIF1, RCSD1, TMEM220, DRC4, SPTY2D1, TCF24, RPL3, LRRC75A, ADH1C, CFI, MPND, SNX18, RNF149, TTC21B, PTGES, PACSIN3, LRRK1, GLP2R, HMGCS2, NCOR2, UBE2W,
NKD1, C2orf72, TSC22D1, INPP5B, PPIB, ACVR1, SGCZ, SPATA2L, AP3B2, SLC34A2, DUSP6, SPRY1, NSMCE2, PALM, RORC, ATXN7L3B, VILL, PAXX, IL6R, STIM2, DLL1, DCAF5, CXCR5, STEAP3, PHLDB1,
PRKCB, TBCCD1, GNAQ, LY6K, C8B, CDH2, KLF2, TSHZ2, CYB561A3, ZBTB24, ZNF324, ROPN1L, CDIP1, ADGRL1, SUSD4, AQP9, PROC, ROGDI, B3GALT1, SYNJ2, SKI, TGM1, CLDN14, ITIH3, KCP,
APOH, ATP8B2, IGSF8, RGN, SLC22A8, MAP2, CBX6, ITIH1, SOX9, TNFAIP8, PKLR, RIOK1, ECRG4, MARCKS, IPCEF1, ID1, IL1RAP, P2RY12, RNF144B, SERPINA9, AHSG, SERPINC1, PDE8B, GPSM3, COLEC10,
LSAMP, FAM3B, FETUB, CPTP, FNDC5, RAB3B, GPR34, LUM, GPR108, LRP12, CBX4, PAOX, KIAA1755, TPMT, TBC1D2B, KLHL42, RCHY1, HRG, NFIX, MUSTN1, PTK7, NFIB, LRRC45, VPREB3, TOM1L2,
CD7, AHDC1, TRIB2, XBP1, LPL, EMP2, TGFBR3, HES1, DPYS, NUAK2, EHBP1, CACFD1, JAM3, ALDH2, STYXL2, KRT25, DBT, MIF4GD, FGB, SULT1B1, NECTIN3, CXCL12, PDE4B, F10, SLC50A1,
PXMP2, HSD11B1, SLC35E1, RHBG, COL26A1, ACVR1B, HEXIM1, ATG101, RECK, SARDH, CNP, C5, MYH13, ACAP1, PPEF1, BGN, MYCBP2, ANKRD10, FAM229B, SLC7A7, C8orf33, ITIH2, SCG5, PDXP, DNAI1,
UTP3, PRSS8, ZFP2, NFE2L3, IHH, RBP2, FGF1, DPY19L3, MTFP1, CCDC85B, YTHDF1, LRIG1, LDLRAP1, USP46, DCX, BCAS1, GAMT, TRH, SERPIND1, RBM12, GPC4, WNK4, IGFBP7, CD4, BNIP2,
MID1IP1, FAM219B, ADGRF1, PCP4L1, GLI3, LIFR, GALNT11, DCN, PNPLA3, ANGPTL8, PAPSS2, KNG1, MKX, IK, TMEM63A, ARPC2, TLCD2, COL23A1, ISOC2, CLEC4F, ERG28, TRIM11, DYNLT3, PXYLP1, ZC3H11A,
SRD5A2, SOWAHB, SPTSSA, PPP3R1, ST3GAL4, MMP14, SMARCD2, PROX1, GMNC, NSG1, HGFAC, LIPC, PCDH19, TMEM101, EPHB4, CPQ, ELK1, TMEM45A, PIPOX, PRTG, CCDC125, VSIG4, LDHD, PLVAP, BACE2,
FAM110A, NAB2, PPIC, POLR1H, RNF43, CYTIP, MXRA7, RBM43, EID1, PPDPF, TCIM, TMEM141, SLC35A1, GLDN, MAGIX, SAP18, PROS1, ADAMTS5, MORF4L1, FZD8, RSPO3, DUSP10, CDC42BPG, CES3, CCL5,
GRAMD1B, ZDHHC20, F7, TTC38, SHANK1, NFIL3, LYNX1, BCORL1, RARRES2, LIX1L, AARD, HHIP, PEMT, NAGS, PDE6C, TMEM59, VAMP3, AMPD2, AIM2, EDNRA, PBXIP1, IFT81, PTPN13, RASGEF1B, SACK1F,
JARID2, PRLR, IGFBP4, HMGN1, CD14, FBXL14, CLSTN1, ZNF791, CXXC5, C6, LRRC3, TMEM50B, CSTF2T, VIPR1, TNFRSF1B, GPLD1, KLHDC8A, VTN, ALB, STMP1, APOA1, DGKD, RDH5, GALNT4, PIK3R1,
CCDC28B, CASD1, SLC39A14, SERPINA6, RYBP, TMEM164, ANG, HAO2, KCNK16, NUCB2, FCMR, TRIB1, DIO1, CARS1, FOXA3, TGFBI, IL11RA, EMP3, ENHO, ARHGEF9, GTF2E2, GRID2IP, NFAM1, CMTM6, SLC1A4,
OTC, SERPINF2, LGR5, CCDC71, MBL2, IL1B, MDGA1, DCDC2, SLC13A3, SRP9, STBD1, FGG, TCF7, CP, RND3, PRDX4, PER1, LEAP2, CCND1, CBFB, RELN, ING2, QPCT, PLEKHA2, TNXB,
GRHL1, RPS13, CYP2E1, SIX5, LEPROTL1, INHBB, PKDCC, EMID1, GLYCTK, ERBB2, UXS1, SEPTIN4, H1-2, C8G, CEP19, GGT5, TSPAN14, C1orf35, TDRKH, FAM89A, LRRC73, SKIL, PDGFC, ANPEP, BRSK1,
ITM2A, ASAP3, PTPRS, ARAP1, PROK1, SORT1, PURA, PLAGL1, FAM47E, FN1, SLC12A7, CACNG1, RCN1, NFYB, MS4A2, DYTN, CFB, CD79B, KIAA1191, ABI3BP, CD79A, DYNC2LI1, PLAC9, PDE1A, ACADSB,
SLC16A12, MSH2, AVPR1A, CR1L, ARID2, TMEM14A, KLC1, APOC1, NEMP2, RNF114, CELF2, NOTUM, DDX50, ISLR, TNFRSF19, L3MBTL3, PIAS1, ITIH4, ATP6V0D2, TPM3, LSR, ENTREP1, CPB2, ZC3H15, PTMS,
POU2F2, RASSF10, CLDN3, IFFO2, LSM6, ZBTB7B, RPP25L, PYGL, RPL39, FOXP1, PWWP2A, SDC2, CEACAM18, SUMO3, DLK1, DUSP5, KANK2, DNAJC1, GGCT, VKORC1, ATP6V0E2, KCTD10, BANP, RTN2, SMIM11,
MOGS, YWHAB, PPP1R3B, H3-3B, RNF34, FAM110B, APOM, H1-10, TRPS1, SAR1A, RBP1, CHAMP1, SMAGP, PLG, B4GALT5, KCTD6, MIA, IER2, RBFOX2, TCF21, ZSWIM1, TNFSF12, CNN3, FGA, RASL11B,
PID1, CCND2, TTC5, PLSCR4, GOLGA7, SLC44A5, LRG1, AMBP, RPL35A, PROM1, CDKL5, PYGO1, BTLA, FAM167B, PNP, LIG4, RAMP2, IL33, RDH11, IL15, SLC27A5, HDAC6, C9orf152, HSD3B1, ZFHX4,
ITM2C, EBPL, OCIAD2, FASN, SLC30A1, RNASE4, NKAIN2, MIMS2, GFRA1, GPR155, ATP8B1, IKBIP, NIBAN2, PTDSS1, TTR, CD244, GCC1, NRN1, CPD, CFAP410, KLKB1, CDKN1C, GALNT13, HMGB1, PURB,
MAGEE1, PDCL, HABP2, GPRC5C, PON1, ACTR3, RBMS3, ABCA1, AKR1D1, SPRY4, LMLN, TSC22D3, RAI14, LIMD2, SUCNR1, TCF7L2, CDH16, SPNS1, GC, MOCS2, CD22, MMP2, TSTD1, MXD4

Set: GSE158853_0_v_1_hmgcs2_mouse
p7 liver hmgcs2 strain c57bl/6 /variation wt vs p7 liver hmgcs2 strain c57bl/6 /variation ko (RummaGEO, )
Study: GSE158853
Link: https://rummageo.com/term-search?q=GSE158853
